Organism: Homo sapiens
Source: Enrichr library LINCS L1000 Chem Pert
Set type: genes differentially expressed after treatment with a drug or compound
Resource: https://clue.io/

Up-regulated or higher (97):
- NUP58 (nucleoporin 58)
- AOC1 (amine oxidase copper containing 1)
- FOS (Fos proto-oncogene, AP-1 transcription factor subunit)
- HSPA1A (heat shock protein family A (Hsp70) member 1A)
- ARID4B (AT-rich interaction domain 4B)
- IRS2 (insulin receptor substrate 2)
- INHBA (inhibin subunit beta A)
- RGS2 (regulator of G protein signaling 2)
- SERPINB2 (serpin family B member 2)
- UFM1 (ubiquitin fold modifier 1)
- BTG1 (BTG anti-proliferation factor 1)
- GADD45A (growth arrest and DNA damage inducible alpha)
- FOSL1 (FOS like 1, AP-1 transcription factor subunit)
- RSRP1 (arginine and serine rich protein 1)
- MAFF (MAF bZIP transcription factor F)
- CD163 (CD163 molecule)
- SPINK4 (serine peptidase inhibitor Kazal type 4)
- DUSP5 (dual specificity phosphatase 5)
- BAG3 (BAG cochaperone 3)
- PTBP2 (polypyrimidine tract binding protein 2)
- HSPB1 (heat shock protein family B (small) member 1)
- RNMT (RNA guanine-7 methyltransferase)
- HIPK1 (homeodomain interacting protein kinase 1)
- HOXA10 (homeobox A10)
- H2BC8 (H2B clustered histone 8)
- TXNRD1 (thioredoxin reductase 1)
- CITED2 (Cbp/p300 interacting transactivator with ED-rich tail 2)
- HSPH1 (heat shock protein family H (Hsp110) member 1)
- IFRD1 (interferon related developmental regulator 1)
- HERPUD1 (homocysteine inducible ER protein with ubiquitin like domain 1)
- RIOK3 (RIO kinase 3)
- CYP1B1 (cytochrome P450 family 1 subfamily B member 1)
- CD24 (CD24 molecule)
- ANO1 (anoctamin 1)
- RSRC2 (arginine and serine rich coiled-coil 2)
- TNC (tenascin C)
- EFHD1 (EF-hand domain family member D1)
- SNAI2 (snail family transcriptional repressor 2)
- SRSF7 (serine and arginine rich splicing factor 7)
- DNTTIP2 (deoxynucleotidyltransferase terminal interacting protein 2)
- TPBG (trophoblast glycoprotein)
- MIR22HG (MIR22 host gene)
- CHORDC1 (cysteine and histidine rich domain containing 1)
- JUNB (JunB proto-oncogene, AP-1 transcription factor subunit)
- RGS16 (regulator of G protein signaling 16)
- HES1 (hes family bHLH transcription factor 1)
- CXCL8 (C-X-C motif chemokine ligand 8)
- TIMP3 (TIMP metallopeptidase inhibitor 3)
- EGR1 (early growth response 1)
- IL6 (interleukin 6)
- CDKN2AIP (CDKN2A interacting protein)
- ZFAND5 (zinc finger AN1-type containing 5)
- HMOX1 (heme oxygenase 1)
- CTSL (cathepsin L)
- COMP (cartilage oligomeric matrix protein)
- KLF10 (KLF transcription factor 10)
- KLF2 (KLF transcription factor 2)
- DDIT3 (DNA damage inducible transcript 3)
- NXF1 (nuclear RNA export factor 1)
- ID2 (inhibitor of DNA binding 2)
- ATF3 (activating transcription factor 3)
- GEM (GTP binding protein overexpressed in skeletal muscle)
- DNAJB9 (DnaJ heat shock protein family (Hsp40) member B9)
- KLF4 (KLF transcription factor 4)
- PPBP (pro-platelet basic protein)
- FCER1G (Fc epsilon receptor Ig)
- IER5 (immediate early response 5)
- GATA2 (GATA binding protein 2)
- MAFB (MAF bZIP transcription factor B)
- CXCL14 (C-X-C motif chemokine ligand 14)
- DDIT4 (DNA damage inducible transcript 4)
- JMJD6 (jumonji domain containing 6, arginine demethylase and lysine hydroxylase)
- LYN (LYN proto-oncogene, Src family tyrosine kinase)
- SRGN (serglycin)
- PPP1R15A (protein phosphatase 1 regulatory subunit 15A)
- MED17 (mediator complex subunit 17)
- H2BC12 (H2B clustered histone 12)
- SMAD7 (SMAD family member 7)
- DNAJB1 (DnaJ heat shock protein family (Hsp40) member B1)
- GADD45B (growth arrest and DNA damage inducible beta)
- GABARAPL1 (GABA type A receptor associated protein like 1)
- DUSP1 (dual specificity phosphatase 1)
- PLK2 (polo like kinase 2)
- TNFAIP3 (TNF alpha induced protein 3)
- NET1 (neuroepithelial cell transforming 1)
- CTBP2 (C-terminal binding protein 2)
- GCNT1 (glucosaminyl (N-acetyl) transferase 1)
- MAP1LC3B (microtubule associated protein 1 light chain 3 beta)
- FZD7 (frizzled class receptor 7)
- HSPA6 (heat shock protein family A (Hsp70) member 6)
- TSC22D3 (TSC22 domain family member 3)
- DNAJB4 (DnaJ heat shock protein family (Hsp40) member B4)
- GCLM (glutamate-cysteine ligase modifier subunit)
- MSX1 (msh homeobox 1)
- CCN1 (cellular communication network factor 1)
- CCNL1 (cyclin L1)
- IVNS1ABP (influenza virus NS1A binding protein)

Down-regulated or lower (74):
- ABCC5 (ATP binding cassette subfamily C member 5)
- AGT (angiotensinogen)
- AK4 (adenylate kinase 4)
- AKR7A2 (aldo-keto reductase family 7 member A2)
- ALB (albumin)
- APOA2 (apolipoprotein A2)
- APOB (apolipoprotein B)
- APOH (apolipoprotein H)
- B3GNT1
- CEBPA (CCAAT enhancer binding protein alpha)
- CFI (complement factor I)
- CPB1 (carboxypeptidase B1)
- CXADR (CXADR cell adhesion molecule)
- DAPK1 (death associated protein kinase 1)
- DBI (diazepam binding inhibitor, acyl-CoA binding protein)
- DCXR (dicarbonyl and L-xylulose reductase)
- DHCR24 (24-dehydrocholesterol reductase)
- DHRS2 (dehydrogenase/reductase 2)
- DKK3 (dickkopf Wnt signaling pathway inhibitor 3)
- DPYSL2 (dihydropyrimidinase like 2)
- EBP (EBP cholestenol delta-isomerase)
- EIF5A (eukaryotic translation initiation factor 5A)
- FASN (fatty acid synthase)
- FDFT1 (farnesyl-diphosphate farnesyltransferase 1)
- FGFR3 (fibroblast growth factor receptor 3)
- GPX1 (glutathione peroxidase 1)
- HSD17B11 (hydroxysteroid 17-beta dehydrogenase 11)
- ID1 (inhibitor of DNA binding 1)
- IDH1 (isocitrate dehydrogenase (NADP(+)) 1)
- IL17RB (interleukin 17 receptor B)
- ITIH2 (inter-alpha-trypsin inhibitor heavy chain 2)
- JADE2 (jade family PHD finger 2)
- LPCAT1 (lysophosphatidylcholine acyltransferase 1)
- MAGED1 (MAGE family member D1)
- MIF (macrophage migration inhibitory factor)
- MREG (melanoregulin)
- MRPL12 (mitochondrial ribosomal protein L12)
- NDUFS6 (NADH:ubiquinone oxidoreductase subunit S6)
- NELL2 (neural EGFL like 2)
- NHERF1 (NHERF family PDZ scaffold protein 1)
- NIPSNAP1 (nipsnap homolog 1)
- NME1 (NME/NM23 nucleoside diphosphate kinase 1)
- NPY1R (neuropeptide Y receptor Y1)
- NR2F1 (nuclear receptor subfamily 2 group F member 1)
- NREP (neuronal regeneration related protein)
- NSDHL (NAD(P) dependent 3-beta-hydroxysteroid dehydrogenase NSDHL)
- PCCB (propionyl-CoA carboxylase subunit beta)
- PNMA2 (PNMA family member 2)
- POLR2E (RNA polymerase II, I and III subunit E)
- POLR2L (RNA polymerase II, I and III subunit L)
- PON2 (paraoxonase 2)
- PON3 (paraoxonase 3)
- PPP1R3C (protein phosphatase 1 regulatory subunit 3C)
- RALGDS (ral guanine nucleotide dissociation stimulator)
- REEP1 (receptor accessory protein 1)
- RNASE4 (ribonuclease A family member 4)
- RPL38 (ribosomal protein L38)
- RPS11 (ribosomal protein S11)
- SCD (stearoyl-CoA desaturase)
- SEMA3F (semaphorin 3F)
- SERPINA3 (serpin family A member 3)
- SERPINA5 (serpin family A member 5)
- SORL1 (sortilin related receptor 1)
- SRPX (sushi repeat containing protein X-linked)
- ST6GAL1 (ST6 beta-galactoside alpha-2,6-sialyltransferase 1)
- TBC1D9 (TBC1 domain family member 9)
- TF (transferrin)
- TM4SF1 (transmembrane 4 L six family member 1)
- TNNT1 (troponin T1, slow skeletal type)
- TNS3 (tensin 3)
- TSPAN4 (tetraspanin 4)
- TUBA1A (tubulin alpha 1a)
- UGT2B28 (UDP glucuronosyltransferase family 2 member B28)
- UQCR10 (ubiquinol-cytochrome c reductase, complex III subunit X)

Set: LJP006 HEPG2 24H-celastrol-3.33
